# CRCGN014_HEPG2_24H:M11

Organism: Homo sapiens
Source: Harmonizome dataset Carcinogenome Chemical Perturbation Carcinogenicity Signatures
Set type: small molecule perturbation
Association: gene-small molecule perturbation associations by differential expression of gene following small molecule perturbation
Measurement: gene expression by L1000 assay

fluconazole 20.9 um perturbation at 24 h in HEPG2 (Carcinogenome)

Increased expression (16):
- HERC6 (HECT and RLD domain containing E3 ubiquitin protein ligase family member 6)
- GPATCH8 (G-patch domain containing 8)
- NOTCH1 (notch receptor 1)
- CEBPZ (CCAAT enhancer binding protein zeta)
- BPHL (biphenyl hydrolase like)
- RELB (RELB proto-oncogene, NF-kB subunit)
- TREM1 (triggering receptor expressed on myeloid cells 1)
- TIMM17B (translocase of inner mitochondrial membrane 17B)
- HLA-DRA (major histocompatibility complex, class II, DR alpha)
- POLE2 (DNA polymerase epsilon 2, accessory subunit)
- CCNF (cyclin F)
- TPD52L2 (TPD52 like 2)
- CSK (C-terminal Src kinase)
- CX3CR1 (C-X3-C motif chemokine receptor 1)
- IFIT1 (interferon induced protein with tetratricopeptide repeats 1)
- GATA3 (GATA binding protein 3)

Decreased expression (26):
IARS2 ST6GALNAC2 LAP3 ZNF586 NUP85 RPS4Y1 LDHD VAT1 CASP7 CCNB2 FGFR4 FIS1 HERPUD1 TMEM94 ALDH1A1 TLR4 IDH1 SLAMF7 HMG20B HIF1A GOLT1B OR10C1 CASKIN2 TSSK2 FRS3
SLC9A2
